Silenced gene: SLC7A11
Species: Homo sapiens
Database: CM4AI KOLF21J CRISPRi Gene Perturbation Atlas, Harmonizome

Up-regulated genes (276):
ABCA13 ABCA4 ABHD1 ABHD2 ACBD7 ADAMTSL2 ADGRG1 ADH6 ADPRH AK8 AKR1D1 ALDH8A1 ALS2CL AMOTL2 ANKRD30A APOC1 APOL1 AQP7 ARHGEF4 ASIC4 ASIC5 ASMT ASTN2 ATF6 ATP1A4
B3GNT3 B3GNT8 BCAP29 BCAR1 BLNK BTNL8 C10orf67 C1QTNF9B C22orf31 C6orf52 C8orf82 CACNG1 CAMK2B CATSPERQ CCDC194 CCR6 CDH17 CDH5 CDH9 CFAP100 CFAP36 CFAP65 CFAP99 CH25H CHP1
CHST1 CLEC18A COG7 COL8A1 COX6A2 COX7A1 CPA2 CPED1 CPNE5 CSDC2 CSMD3 CST3 CTDSPL CTNNAL1 CXorf38 CXorf58 DAGLA DCAF12L1 DCTD DDX4 DELE1 DMRT1 DMRT2 DNAAF6 DNAH8
DPM2 ELOB EMILIN1 EPO EPPIN ERAP2 EZHIP FAM167A FAM181B FAM25G FCN3 FGF16 FKBP8 FNDC7 FSTL3 G0S2 GABRD GABRR1 GALNT2 GALR1 GALR2 GATA5 GCNT3 GCSAM GNAT1
GNG11 GNG8 GOLGA8M GPR26 GRAPL GSK3A GTF2A1 GUCY2F H1-1 HAGHL HCLS1 HIC1 HIVEP3 HJV HLA-DPA1 HLA-DPB1 HLF HPCAL4 HSF2BP IGF2BP1 IGSF6 IRF5 IRX4 IRX5 ITIH2
ITK ITPRID1 JTB KASH5 KCNH3 KCNH4 KIRREL1 KLRB1 KRTAP13-4 L3MBTL4 LAMA4 LARGE2 LBP LCN10 LEKR1 LGALS9C LOC124904542 LOC124905976 LYPLA2 MAGEH1 MAMLD1 MAP2K3 MEOX2 MICALL2 MINDY1
MROH5 MROH7 MRPS6 MS4A18 MYBPC1 MYO15B MYO1H MYOZ3 MZB1 NDRG1 NEURL3 NIP7 NLRP6 NOAZFP NOG NOXA1 NPBWR1 NWD1 NWD2 OPRK1 OR2A12 OR56A3 OXER1 OXT PACSIN3
PADI3 PAX9 PCDHB13 PCDHB9 PDXP PDZD11 PEX12 PIP5K1B PKD1L2 PLAAT2 PLPP3 PNMA6A PNMA6F PNPO POMC POU2F3 PRDM1 PRDM6 PRTN3 PTGER2 PTGFR PTGS1 PXT1 RASGRP3 RBM44
RDH16 RNF112 RNF222 RNF7 RO60 RPS27 RRH S100A6 SACK1D SAG SAMD4B SAXO4 SCRT2 SERPIND1 SERPING1 SGCG SHANK2 SHFL SIX3 SLC16A11 SLC22A25 SLC22A6 SLC25A35 SLC28A3 SLC9C2
SMIM17 SNED1 SNX24 SOX11 SP100 SPATA3 SPINK14 SSUH2 STAR SYCP2 SYNJ2 TAFA3 TAMALIN TAS2R46 TAS2R60 TBC1D8 TBX22 TBXT TDO2 TDRD1 TFEB THPO THSD8 TICAM1 TIGD3
TMEFF2 TMEM176B TMEM79 TMPPE TNFSF4 TNFSF9 TOP3B TP53BP1 TRAF3IP3 TRPM5 TSSK6 TTC36 UBD UBQLNL UNC5CL USP50 VCX VCX3B VPS37C WDR5B XPNPEP3 ZG16 ZMYND15 ZNF503 ZNF750
ZNF841
